9-ING-41_HEC-1-A
Homo sapiens, Harmonizome dataset Tahoe Therapeutics Tahoe 100M Perturbation Atlas

9-ING-41 perturbation in HEC-1-A cell line (Tahoe Therapeutics)

Set type: drug perturbation
Association: gene-drug perturbation associations by differential expression of gene following drug perturbation
Measurement: gene expression by RNA-seq

Increased expression (100):
GAPDH, DCBLD2, TPT1, ZBTB20, MKI67, ALCAM, ACTG1, EEF2, IMMP2L, MACROD2, PATJ, SQSTM1, RPS8, PMEPA1, GULP1, EIF1, VCL, WWOX, RPS2, BPTF, SVIL, TOP2A, RPL35A, BBS9, ATXN1,
RPS12, RAD51B, RPL31, RPS27A, PCLO, RPS6, RPL12, ASPH, RHEX, RACK1, MACC1, RFC3, RPS3, LPP, TUBB4B, ITGB6, ABTB2, THSD7A, MBD5, FHIT, AEBP2, RPL9, RPL37A, NAALADL2, CSNK1A1,
SET, OXR1, LAMB3, RPL7A, RPS25, RPL26, SUMF1, ERBIN, GOLGB1, SSH2, BCAS3, BRCA1, TNRC6B, N4BP2L2, ENO1, PTPRK, SCAPER, ARL6IP1, RERE, SKAP2, AHNAK, CCDC138, RPL11, CDK13, RPL7,
PTMA, LRBA, ZRANB3, RPS29, PARD3B, PHF3, ITGAV, RPL37, DSPP, HNRNPK, MYO9A, VPS13B, RPL23, NRIP1, RPS17, FBXL20, RANBP17, PCSK5, CFAP44, TUSC3, ANKRD10, EXT1, ZSWIM6, ARIH1, RPLP0

Decreased expression (100):
- NDRG1 (N-myc downstream regulated 1)
- IGFBP3 (insulin like growth factor binding protein 3)
- HSP90B1 (heat shock protein 90 beta family member 1)
- ERO1A (endoplasmic reticulum oxidoreductase 1 alpha)
- TMSB10 (thymosin beta 10)
- RNF145 (ring finger protein 145)
- PAX8 (paired box 8)
- FLNB (filamin B)
- POTEF (POTE ankyrin domain family member F)
- HELZ (helicase with zinc finger)
- HMGA1 (high mobility group AT-hook 1)
- FNDC3B (fibronectin type III domain containing 3B)
- MT2A (metallothionein 2A)
- FTH1 (ferritin heavy chain 1)
- SIPA1L3 (signal induced proliferation associated 1 like 3)
- LIMCH1 (LIM and calponin homology domains 1)
- P4HB (prolyl 4-hydroxylase subunit beta)
- FNBP1L (formin binding protein 1 like)
- TSC22D2 (TSC22 domain family member 2)
- GBE1 (1,4-alpha-glucan branching enzyme 1)
- ZNF292 (zinc finger protein 292)
- TBL1XR1 (TBL1X/Y related 1)
- FOSL1 (FOS like 1, AP-1 transcription factor subunit)
- ITPR3 (inositol 1,4,5-trisphosphate receptor type 3)
- HSPA5 (heat shock protein family A (Hsp70) member 5)
- ERRFI1 (ERBB receptor feedback inhibitor 1)
- UBE2E2 (ubiquitin conjugating enzyme E2 E2)
- ITGA3 (integrin subunit alpha 3)
- KRT7 (keratin 7)
- ANXA2 (annexin A2)
- NUP58 (nucleoporin 58)
- PCBP2 (poly(rC) binding protein 2)
- IRS2 (insulin receptor substrate 2)
- PPP2R2A (protein phosphatase 2 regulatory subunit Balpha)
- GPRC5A (G protein-coupled receptor class C group 5 member A)
- INSIG2 (insulin induced gene 2)
- RUNX1 (RUNX family transcription factor 1)
- PFN1 (profilin 1)
- YBX1 (Y-box binding protein 1)
- UBA6 (ubiquitin like modifier activating enzyme 6)
- FHIP1A (FHF complex subunit HOOK interacting protein 1A)
- UGCG (UDP-glucose ceramide glucosyltransferase)
- PTPN12 (protein tyrosine phosphatase non-receptor type 12)
- SBF2 (SET binding factor 2)
- ADAM9 (ADAM metallopeptidase domain 9)
- VEGFA (vascular endothelial growth factor A)
- TRIO (trio Rho guanine nucleotide exchange factor)
- GOLGA4 (golgin A4)
- EGFR (epidermal growth factor receptor)
- TFG (trafficking from ER to golgi regulator)
- MATR3 (matrin 3)
- GARS1 (glycyl-tRNA synthetase 1)
- SREBF2 (sterol regulatory element binding transcription factor 2)
- FBXL2 (F-box and leucine rich repeat protein 2)
- PFKFB4 (6-phosphofructo-2-kinase/fructose-2,6-biphosphatase 4)
- NPEPPS (aminopeptidase puromycin sensitive)
- HILPDA (hypoxia inducible lipid droplet associated)
- RNMT (RNA guanine-7 methyltransferase)
- LAMA5 (laminin subunit alpha 5)
- P4HA1 (prolyl 4-hydroxylase subunit alpha 1)
- KMT2C (lysine methyltransferase 2C)
- IARS1 (isoleucyl-tRNA synthetase 1)
- PTBP2 (polypyrimidine tract binding protein 2)
- ESYT2 (extended synaptotagmin 2)
- SRRM2 (serine/arginine repetitive matrix 2)
- HSPG2 (heparan sulfate proteoglycan 2)
- SLCO4A1 (solute carrier organic anion transporter family member 4A1)
- EWSR1 (EWS RNA binding protein 1)
- SETD5 (SET domain containing 5)
- CCNL1 (cyclin L1)
- PPDPF (pancreatic progenitor cell differentiation and proliferation factor)
- DLC1 (DLC1 Rho GTPase activating protein)
- PDPK1 (3-phosphoinositide dependent protein kinase 1)
- COL18A1 (collagen type XVIII alpha 1 chain)
- DDIT4 (DNA damage inducible transcript 4)
- RYBP (RING1 and YY1 binding protein)
- RLF (RLF zinc finger)
- ZFP36L1 (ZFP36 like 1 zinc finger CCCH-type)
- EGR1 (early growth response 1)
- SLC25A36 (solute carrier family 25 member 36)
- USP24 (ubiquitin specific peptidase 24)
- SEC24A (SEC24 homolog A, COPII component)
- TAF1D (TATA-box binding protein associated factor, RNA polymerase I subunit D)
- TNFRSF10D (TNF receptor superfamily member 10d)
- ARHGAP29 (Rho GTPase activating protein 29)
- LMAN1 (lectin, mannose binding 1)
- RAD23B (RAD23 nucleotide excision repair protein B)
- PDIA3 (protein disulfide isomerase family A member 3)
- FRAS1 (Fraser extracellular matrix complex subunit 1)
- WDR45B (WD repeat domain 45B)
- MYADM (myeloid associated differentiation marker)
- AGRN (agrin)
- WDR43 (WD repeat domain 43)
- ITGB1 (integrin subunit beta 1)
- TEAD1 (TEA domain transcription factor 1)
- LDHA (lactate dehydrogenase A)
- NUFIP2 (nuclear FMR1 interacting protein 2)
- PRRC2B (proline rich coiled-coil 2B)
- TRA2B (transformer 2 beta homolog)
- LOC112694756 (uncharaterized LOC112694756)
